Organism: Homo sapiens
Source: Harmonizome dataset NIBR DRUG-seq U2OS MoA Box Gene Expression Profiles
Set type: drug perturbation
Association: gene-drug perturbation associations by differential expression of gene following drug perturbation
Measurement: gene expression by RNA-seq

Increased expression (436):
ID3, NNMT, CEBPD, SQSTM1, IL6, GAPDH, SOD2, AVPI1, MS4A15, HDAC5, IL18, NFKBIA, PHLDA3, CTSL, RPL28, RPS18, CDPF1, SAA2, LAMTOR4, CEBPB, RPS19, CCL4, RPS11, RPL13A, SCD,
SERF2, FTH1, ANO9, LTB, RPL19, CXCL8, IL32, BAX, SFTPA2, TNIP1, DDB2, GDF15, NINJ1, TMSB10, GRN, NFKBIE, FDPS, GPX4, CSRP1, NPC2, RPL15, C11orf24, DDIT4, MYL2, HCFC1R1,
POMZP3, BBC3, SSC4D, RPS16, RPL18A, TRAF1, RPS10, CCL3, CITED2, LMBR1, FDXR, JUND, GSN, RELB, RPLP1, RPS28, MXD4, DHCR7, SDC4, SMIM29, GPR176, MT1E, MVD, EEF1D, PDK4,
RPLP2, TRAF4, CST3, FDFT1, NEURL3, FADS2, RPL37, ITM2C, PTP4A3, NFKB2, C1S, INSL4, SH3D19, MAP2K3, HMOX1, C19orf33, CYGB, TRAPPC6A, BIRC3, CD70, ABHD4, NR4A2, KIFC3, IFITM3, ERG28,
WWC1, TPT1, RPS2, ALDH3B1, SURF1, S100A6, UBXN1, STX10, MIMS2, ALKBH7, F2R, GRINA, ENO3, NR4A1, CORO1B, ID1, TOM1, NOP53, TMEM219, TRIP6, IL4I1, PFDN5, MAFF, OPTN, CCND2,
RPS15, HLA-B, RACK1, ISG15, CXCL3, LRP10, BEX2, IFI30, CLVS1, METRN, RPL35, LIMCH1, EGFL7, PSMB9, SAT2, FST, SEC14L2, TNF, NR4A3, ACSS2, RPS9, IGFBP7, MSMO1, HLA-A, P4HTM,
C3, SLC33A2, RPS3, SPEM2, PPIH, TMEM132A, RARRES2, CD59, UXT, RPS4X, SMOC1, PLEKHF1, PLCD3, TIMP1, PIK3IP1, SREBF2, PHC2, COX14, PHPT1, CD63, ACTR1B, KRT17, BDKRB1, SAMD4A, IKBKE,
SCAND1, SLC38A2, SMDT1, VAT1, STARD10, NUPR1, SELENOM, RPS5, FTL, MAGED2, FAM167B, EIF3L, FASN, PPIC, TNIP3, TSTD1, ASAH1, HS1BP3, ALOX5, PLCD1, ECH1, RSL24D1, CDKN1C, COX6B1, AFF3,
THEM6, ERP29, DDOST, FAM89B, UBE2QL1, KCNF1, TMEM256, SLC67A1, TNFRSF10B, TMEM120A, NSDHL, TNNI3, AKR1A1, FBXL15, IGBP1, TRPT1, DUSP3, MUSK, QPRT, UBA52, A2M, AEN, SOAT2, GM2A, MRPL13,
IL24, CRYAB, AGTRAP, CPNE7, CTSA, RPS25, S100A4, MRPL34, CHMP1B, MYL9, HTR3A, OXA1L, TMEM229B, RABAC1, GSDMD, PTPRU, SLC2A3, RHOB, DNAJC12, ZNHIT1, GSTM4, IGFL2, GNS, RPL3, COPE,
ZC3H12A, PSMB8, PBXIP1, HLA-C, RNASEH2A, TNFAIP3, HTRA1, YIPF3, EFNA1, TRIM22, DNHD1, HEXA, BLVRB, PLA2G4C, SOX4, FAM50A, ALPP, MMAB, CACFD1, STOM, GSTP1, KCNQ4, NDN, DEPP1, CLSTN3,
FAM177B, DBI, BEST1, PLXNB2, SERPINB1, PSME1, PDE10A, DTX4, TM4SF1, CYFIP2, LY6E, TIMP2, IDH3G, ITGAM, PLK3, GABARAP, GNG11, TGIF1, RPS24, CYSTM1, ABTB1, BCL2L1, MIB2, CMBL, ORAI3,
ARRDC1, FOXO1, KHK, LGALS3BP, NDUFA3, CCL2, PIP4P1, MARK4, PCYT2, HLA-E, IGFBP5, RPS7, GTF2IRD2B, PEPD, RPL29, PRDX5, ZMAT3, TOLLIP, TLE5, CASP4, STAT2, PEX16, ACTA2, COBL, OAS1,
TAF10, NADSYN1, DRAM1, RAB32, LBX2, GPR153, SREBF1, CARHSP1, CUEDC1, CTSD, COX4I1, WDR54, TAPBP, MIEN1, PTX3, BIK, MZT2B, RPL6, SLC25A1, THTPA, CERS4, DNAL4, HTN1, NDUFB4, LEMD2,
C11orf86, SSR4, RPL36, STARD4, ZNF90, GAS1, PEX39, TNXB, AEBP1, LAMA1, WBP1, CLU, TMEM158, WIPI1, POMGNT1, IRF2BP2, ETV7, MVP, ATP6AP1, LPIN1, GDF11, SLC52A1, RPL18, TP53I3, ZP3,
PITPNM1, MAP3K8, IMPA2, DAD1, SLC25A3, LRRC38, LAMTOR2, RPL26, NDUFAF3, CCS, RPL8, RNPEPL1, GAA, RPL10A, GSTK1, UBE2L6, SLC2A14, SERPING1, ZNF114, PLD6, GSTZ1, B3GAT3, YPEL3, CDK2AP2, KRT81,
VPS28, LCN2, BDNF, CLEC11A, STEAP3, RPS15A, FKBP2, MIF4GD, PRKG1, MRNIP, NUCB1, TRAF3IP2, PNKD, DRC4, BAD, SFXN3, CHKB, DPYSL4, LTBR, TXNRD1, EPHA2, TMEM53, ANTXR1, AZIN2, GPC1,
BTN3A1, PI4K2A, BTG2, FAM234A, CCDC24, GPNMB, WBP2, CEP19, TPGS1, PRKD2, MPG

Decreased expression (564):
RRM2, JPT1, COTL1, EIF4EBP1, TUBB, CENPM, TPI1, DTYMK, MYEOV, UBE2C, TPM1, BOP1, TFDP1, HSP90AB1, PSMD8, MTHFD2, CSE1L, MELK, SRMS, NF2, CCNE1, MRPL14, HNRNPAB, PRDX1, GLS2,
NDUFAF8, EIF6, BIRC5, MCM3, PFDN1, HSPA8, GINS2, HRNR, SRSF2, UPP1, REXO2, SNX5, PTMA, NOP56, DNAJC9, CCT7, HNRNPD, PKMYT1, CENPX, RANBP1, ENO1, EIF3B, FKBP4, IPO4, TIMM13,
CDC6, PCLAF, IFRD2, RAN, SIVA1, MRPL12, CHAC1, ACTG1, TUBA1B, SERPINE1, RBM3, CYCS, SNRPB, TUBB4B, DNAJC5, DNAJB1, FEN1, STMN1, DHRS2, TRIP13, HNRNPA2B1, CALM2, PDZD2, TGFBI, FUS,
PDLIM1, TUBG1, RUSC1, NHP2, EIF3C, ATOX1, MTCH1, EDN2, COL1A1, SRSF3, MRPS25, SLC25A21, TAGLN, VPS72, PMF1-BGLAP, POLA2, PRELID1, MRPS7, DNMT1, TUBA1C, LOC112694756, CSTB, RBM10, PSMD2, LSM7,
MYBL2, POP7, PHF19, ELAVL1, FOXD1, ZWINT, POLR3K, XRCC6, PDLIM7, SLC29A1, JPT2, DENR, KIF2C, HDGF, LRR1, PRPF19, CALB2, MCM5, RRP7A, SERPINH1, NME1, CLSPN, CDCA4, TOMM5, PSME3,
RNPS1, ATP5MC1, MCM7, MRPS34, C1orf122, RAB34, CNOT9, RPL22L1, TIMM50, TK1, MRFAP1, PAICS, CENPO, RFLNB, MAP1B, TEDC2, CDC45, CAV1, NTMT1, CNN1, CREB3L1, EBNA1BP2, MARCKSL1, SUV39H1, YBX1,
KPNB1, BOLA2B, NES, DYNLL2, CAPN2, DDX56, EIF3I, TACC3, PSMD3, MYO19, CCNI, PSMC3, ARL6IP1, FOXS1, ERH, UCK2, C19orf25, EEF1A2, BMS1, EDARADD, DYNLL1, CCDC167, BLMH, TUBA4A, GET4,
FANCA, PPM1G, PFN1, RUVBL1, NCAPH2, CDK4, TRPM2, DCTPP1, ZXDB, KRT10, PMM1, TXNDC5, TOP2A, ARSI, MAGEA1, WNT11, MCM6, CCT3, POLR1B, CKS1B, ANP32E, SMARCA4, STOML2, KLHDC4, PTGES2,
RHNO1, DAZAP1, HSPE1, CCT5, DNAJA1, CDKN3, POLR2I, MEA1, GPT2, TYMS, YWHAQ, KLK6, ECHS1, PFKP, CDCA5, MAPK12, ADRM1, TUBB2B, EZR, PIGW, CPA4, RRP1B, SAFB, KIF11, ILF2,
AP2S1, RRP12, MYRF, SKA1, HNRNPC, TUBA3C, SMG9, KRT75, FHL2, CMSS1, ILF3, RECQL4, RBM14-RBM4, SNRPG, LMCD1, TPX2, EIF5, MTHFD1, RFC5, MRPL20, GTF3C5, NOL12, HAUS8, E2F1, NOP58,
SLC2A1, HNRNPDL, EIF2S1, NDUFA9, HACD3, NCAPD3, MRPS18B, THOP1, CISD3, HIRIP3, PTGES3, GOSR2, COA4, CAVIN1, TXNL4A, POLD1, CHCHD2, GPRIN1, SERBP1, UQCC2, YWHAH, COX20, PACSIN3, FAF1, ANP32B,
DDX1, LBHD1, DDX54, DCBLD1, CCT4, RBM8A, MRPL57, GAR1, SSRP1, BUD31, DNAJB2, DBNL, XPO1, NPM3, PGAM5, KRT80, PDXK, NCS1, ANAPC7, SNRPC, DTL, NT5C3B, RAI1, CKAP4, AK2,
EIF5AL1, KPNA2, SPATA33, PARP2, HSPBP1, PDLIM4, RBX1, PRKCA, AMIGO2, CHD1L, CDT1, MCM4, HSPA1A, SFPQ, SUMO2, SENP5, CBX3, APEX2, SNRNP25, COMMD4, MAGEA3, DEF8, GPATCH4, LDLR, NPPB,
HDAC2, TCF19, ZMPSTE24, TAF9, KIF4A, NUP98, ASF1B, MFSD2B, SRSF7, CHAMP1, SMIM13, PSMB5, THY1, GINS4, DRAP1, SAE1, CENPF, CDCA3, COX8A, CRABP2, CCNB2, CAMK1, WDR77, PCK2, ALDH9A1,
KCNMA1, RNF121, DPY19L1, EIF4E2, SDF2L1, NUP62, FTSJ3, CENPW, MED10, HSPD1, KIF5B, POC1A, LFNG, ING5, CDC42EP1, CSNK2A2, RCC1, DPYSL3, RPL39L, MRPS11, CBX1, PCF11, ADAM12, EIF4G2, ZNF207,
NIP7, RPL39, WDR4, SLC5A6, BYSL, MTFP1, TRIM28, CUL4A, GJD3, CBFB, TTL, LRRC59, CCSAP, TIMM10, SYNCRIP, POLE4, DNAJC8, CCNF, ANKRD11, FHOD1, HMGB2, MRM2, GP6, COX7A2, MGME1,
NAP1L4, ORC6, PVR, SNU13, HJURP, HMOX2, LRRN2, GLO1, CTSC, SRFBP1, SNRPD2, MLLT11, RXYLT1, PYCR1, CLTB, ZCCHC17, TOMM40, RRAS2, WDR46, XRCC5, IMPDH1, EIF5B, MRTFA, ARHGDIA, BCCIP,
TRA2B, PGRMC2, TXN2, PGAM4, MTLN, CCT6A, RAB15, CKAP2L, TIMCC, USP39, SND1, TUBB6, CLUH, PDSS1, ZNF749, SLC7A5, UBE2S, SMAGP, HSP90AA1, PLEKHG3, PTPRF, AGPAT5, KHDRBS1, TOPBP1, CACYBP,
MRPL41, CTPS1, TINAGL1, NPM1, TFRC, EWSR1, MAGEA4, PCBD2, CENPH, ARHGAP11A, UQCRFS1, SRSF9, CSDE1, HAX1, GNG5, SF3B3, PRTFDC1, PCBP1, CKLF, GRK6, TMED1, SHMT2, WDR18, PRPF8, PAXX,
EDF1, SKA2, NOL6, PSMC3IP, PPIL1, DONSON, POTEF, MN1, LRRC42, UBE2R2, XAGE1A, CAPZA1, PPP4C, GOT2, POFUT1, EIF4A3, MRPS2, MAPK1IP1L, SPACA6, POLRMT, BAG2, TSR2, SEMA7A, KCTD15, AXL,
CCDC12, RAD51, EIF2AK2, STIP1, ITGAE, BCL2L12, SLC7A11, RPP30, SH3KBP1, CD151, DMAC1, PEA15, EXOSC7, YWHAE, EXOSC8, CAPRIN1, BOLA3, JAM3, TRIM26, USP7, PBK, RNASEH1, DUS2, SEPHS1, PALM3,
VBP1, POLR2F, CAMK2N1, USP5, FASTKD4, PAF1, TRAIP, ARHGAP19, PRR11, ELOA, CEBPG, SRP72, DVL1, SLBP, STIL, ARPC4-TTLL3, MRPL30, MSH2, ANP32A, AP3S1, CLIC4, ATG10, CCT2, RAD21, ANXA1,
RRP36, MEPCE, COMMD9, OSGEP, CIRBP, POLR1A, UQCC3, BOK, ACKR3, SLC1A5, PSMF1, E2F2, PPP1R14B, PRKCQ

Gene list: BC-09-XQ45_10uM
Dose=10uM, (R)-6-(4-((4-Ethylpiperazin-1-yl)methyl)phenyl)-N-(1-phenylethyl)-7H-pyrrolo[2,3-d]pyrimidin-4-amine, VEGFR-2 (FLK-1/KDR) Inhibitors;erbB1) Inhibitors;EGFR (HER1;HER2 (erbB2) Inhibitors;Inhibitors of Signal Transduction Pathways;Angiogenesis Inhibitors targeting EGFR, ERBB2 (Novartis, 10297043)
Link: https://pubchem.ncbi.nlm.nih.gov/compound/10297043
